GSE229973 3 V 1 CISPLATIN HUMAN
Homo sapiens, Enrichr library RummaGEO DrugPerturbations 2025

Study: GSE229973
Set type: genes differentially expressed after treatment with a drug or compound
Resource: https://rummageo.com/

Up-regulated or higher (1079):
AADAC AATF ABCC2 ABI2 ABTB2 ACBD3 ACIN1 ACLY ACOT1 ACSL1 ACSM4 ADAM15 ADD2 ADIPOR1 ADISSP AGPAT5 AHCTF1 AIF1L AKAP1 AKAP8L AKIRIN2 AKR1B1 AKR1C1 AKR7A2 AKT1
ALAS1 ALDH1A3 ALDH1B1 ALDH5A1 ALDOC AMER1 AMHR2 AMMECR1 AMOTL2 ANGEL1 ANKRD50 ANKZF1 AP3M2 APEX2 APOBEC3B APOE APOL1 APOL3 APOL6 AQP3 ARF1 ARF6 ARHGDIB ARHGEF19 ARL6IP1
ARMCX5 ARRB2 ASF1B ASPM ASZ1 ATAD2 ATAD3A ATP13A2 ATP13A3 ATXN7L3B AUNIP B4GALT3 B4GALT5 BAG2 BAK1 BCAT1 BCAT2 BCL11B BCL2L12 BICDL1 BIRC2 BIRC3 BIRC5 BLM BLTP2
BRD8 BRF2 BRI3BP BTG1 BTG2 BUB1 BUB1B BUD23 C11orf68 C1orf198 C1QL1 C2orf69 C4orf46 CAB39 CABYR CARD6 CASC3 CASP3 CASP8AP2 CASP9 CAVIN1 CAVIN2 CBFB CBX1 CBX2
CCAR2 CCDC112 CCDC127 CCDC80 CCDC86 CCL20 CCNA2 CCND1 CCNF CCSAP CCT3 CD164L2 CD24 CD55 CDC20 CDC25A CDC6 CDCA2 CDCA3 CDCA4 CDCA5 CDCA7 CDK1 CDK2 CDK20
CDK5R1 CDKN3 CDR2 CDR2L CENPO CENPQ CENPU CENPV CEP135 CEP152 CEP170 CEP55 CEP78 CEP85 CERS2 CGAS CHCHD10 CHKA CHST10 CHSY1 CHTOP CIP2A CITED2 CITED4 CKAP4
CKB CLN8 CLSTN1 CLU CMBL CNNM3 CNOT3 COASY COL16A1 COL5A2 COQ8A COTL1 CPAP CPNE1 CPT1A CPXM1 CRABP2 CRAT CRKL CRY1 CS CSRP1 CSRP2 CTHRC1 CTSB
CTSS CTTN CUL3 CXCL1 CXCL16 CYP1B1 CYP24A1 CYP26B1 CYP2U1 DAPK3 DBN1 DCAF12 DCBLD2 DCP2 DDHD1 DDIAS DDX17 DDX23 DDX39B DDX46 DDX52 DDX54 DDX60L DGAT2 DHCR7
DHX30 DIAPH1 DICER1 DIPK2A DLGAP5 DLL3 DLX1 DMRT2 DNAJC5 DNMT3B DPF2 DPP7 DSCAM DSCC1 DTL DUSP12 DUSP2 DUSP4 DUSP5 DYRK2 DYRK3 E2F2 E2F7 EAF1 EED
EFEMP1 EFHD1 EFHD2 EFNB1 EFTUD2 EGFL7 EGLN1 EHF EIF1AD EIF3B ELMO3 ELOA ELOVL4 ELP2 EML4 EN1 ENAH ENO2 ENTR1 EPAS1 EPCAM EPHA2 EPHX1 ERCC2 ERO1A
ERVMER34-1 ESCO2 ETS2 ETV4 ETV5 EVA1A EXO1 EZH2 FAM111B FAM168B FAM184A FAM53C FAM91A1 FANCB FANCD2 FANCI FASTKD4 FASTKD5 FBLN1 FBLN2 FBXO21 FBXO28 FBXO34 FBXO45 FBXW9
FEM1B FEN1 FERMT2 FGF19 FGFR4 FHOD1 FKRP FOS FOXA1 FOXC1 FOXF2 FOXI3 FOXL1 FOXQ1 FOXRED2 FRAT2 FRK FRMD8 FSTL1 FTL FUCA1 FUS FXR2 FZD5 FZD7
G6PC3 GABRQ GALNT1 GAMT GAN GATA2 GATM GBX2 GCDH GCLM GEMIN5 GINS4 GJA1 GJA5 GJB3 GJD3 GK5 GLB1L2 GLDC GM2A GMNN GMPR GNAI1 GNB4 GNE
GNG2 GNL2 GNL3 GNPDA1 GNPNAT1 GOLM1 GOPC GPAT4 GPATCH2L GPR176 GPR27 GPRC5A GPRIN1 GRB14 GRWD1 GSTM3 GTF2E1 GTF3C5 H2AC19 HADH HAS3 HAUS6 HDAC3 HELLS HEYL
HHEX HIF1A HJURP HLA-B HMG20B HMGA1 HMGB2 HMGB3 HMGCLL1 HNF1B HNRNPA0 HNRNPL HNRNPR HNRNPU HOOK2 HORMAD1 HOXA1 HOXA9 HOXC10 HPCAL4 HSD11B2 HSP90AA1 HSP90AB1 HSPA12A HSPA2
HSPBP1 HSPD1 HSPE1 ICAM1 ICE1 ICMT ID1 IFI6 IFITM1 IFNLR1 IGFBP3 IGHMBP2 IGSF8 IL1RN IL20RA IL2RB IL36R ILF3 ILRUN INTS8 IPO9 IRF2 IRF3 IRF6 IRX2
ISG20L2 IVL JADE2 JPH1 KAT2A KAZN KCND2 KCNF1 KCNK1 KCNK5 KCNS3 KDELR1 KDF1 KDM1A KDM3A KDM5B KHDC1L KIAA0040 KIAA0930 KIAA2013 KIF20A KIF22 KIF23 KIF26A KIF2C
KIF3C KIF7 KIFC1 KIFC3 KLC3 KLHL15 KLHL21 KLHL23 KLHL26 KPNA2 KRT75 KRTCAP3 KTN1 KYNU L2HGDH LASP1 LCN2 LHX2 LIFR LMCD1 LMF2 LMNA LMNB2 LNX1 LOC102724428
LOC112694756 LONP1 LPCAT1 LPIN1 LPIN2 LRATD1 LRIF1 LRIG1 LRR1 LRRC58 LRRC61 LRRC8B LRRCC1 LSM14B LSR LTO1 LY6D LY75-CD302 LYNX1-SLURP2 MAD2L1 MAFB MAFG MAGEA9B MAL2 MAP2K3
MAP3K11 MAP3K21 MAP3K9 MAP6D1 MAPK1IP1L MAPKAPK2 MAPRE2 MARCKSL1 MARCO MASTL MBD4 MBOAT7 MCAM MCAT MCL1 MCM4 MCM7 MCM8 MCOLN3 MED26 MED29 MED30 MELK MFAP2 MFHAS1
MFN2 MFSD12 MIB1 MICB MID1IP1 MIIP MISP MITF MIURF MKRN2 MLEC MLF1 MLH3 MLLT11 MMP15 MOCOS MORC2 MOXD1 MPP2 MRPL36 MRPL37 MRPL49 MRPS30 MSANTD3-TMEFF1 MSH2
MSH6 MSTO1 MTAP MTARC1 MTARC2 MTBP MTCH1 MTFR2 MTHFD1 MUC20 MUSK MVD MYADM MYBL2 MYC MYLIP MYO19 MYO5C N4BP3 NAA30 NAA50 NADK NADK2 NADSYN1 NAP1L2
NCAPG NCAPG2 NCAPH NCAPH2 NCS1 NDC80 NECTIN3 NEDD9 NEIL2 NEIL3 NEK2 NELFCD NEMP1 NEUROG2 NFKB2 NFKBIE NFYA NHERF2 NIBAN2 NKX1-2 NKX2-8 NNT NOC2L NOL6 NOLC1
NPC1 NPDC1 NPNT NPPC NPR1 NR4A1 NR4A2 NSD3 NSMF NSUN2 NT5DC3 NUCKS1 NUDC NUDT4 NUP133 NUP153 NUP155 NUP50 NUP62 NUP93 NUS1 NUSAP1 NWD2 OLR1 OPN3
ORC6 OSBP2 OTUD3 OTUD4 OTULIN OVOL1 P2RY1 PADI2 PADI3 PAICS PAK4 PALM2AKAP2 PAPLN PAPSS2 PAQR3 PARP1 PARP2 PCNX1 PDCD6 PDHX PDP2 PDXK PEBP1 PELI2 PELO
PELP1 PGRMC1 PHETA2 PHF1 PHF13 PHGDH PHLDB3 PIM2 PIM3 PIP4P1 PIP5K1A PITHD1 PITX1 PKMYT1 PLAAT1 PLAGL1 PLAGL2 PLAUR PLBD1 PLCB2 PLCD3 PLCXD2 PLD6 PLEKHA3 PLEKHA6
PLEKHO1 PLK4 PLPP3 PLPP5 PM20D2 PMEPA1 PNMA1 PNN PNPLA3 PNRC2 PODXL PODXL2 POLD1 POLD3 POLDIP3 POLE POLGARF POLR1D POLR1G POLR2E POLR2I POLR3E POLR3G POMK PPFIA1
PPM1A PPP1R12C PPP1R15A PPP1R15B PPP1R3B PPP1R3D PPP2R2A PPP2R5E PPP4R3A PPP5C PPP6R1 PPY PRC1 PRCC PRDM2 PRKCD PRMT5 PROSER1 PRPF19 PRPF3 PRPS1L1 PRR19 PRR5L PRRC1 PRSS12
PRSS35 PRSS8 PRXL2B PSMC3IP PSMD2 PSME4 PTAFR PTBP1 PTGER2 PTGER4 PTGES3 PTGS1 PTPMT1 PTPN11 PUS1 PUSL1 PWP2 PYCR2 QTRT2 RAB11FIP1 RAB33B RAB4A RABGGTB RAD21 RAD51
RAD54L RAI14 RANGAP1 RAP1GAP2 RAP2A RAPH1 RASL11B RASSF10 RBBP5 RBBP6 RBM15 RBM25 RBM42 RBMXL1 RCC1 RCC2 RCN3 RECQL4 RELL1 RELT REPIN1 RFC4 RFWD3 RGMB RGS16
RGS2 RHOB RHOBTB1 RHOBTB3 RHOF RIOX1 RMND5A RNF103 RNF114 RNF145 RNF168 RNF169 RNF40 RNPEP RNPS1 RO60 ROCK2 RPRD1A RPS6KA1 RRM2 RRP1B RRP7A RTKN RTL10 RTL8B
RTN3 RTN4 RUBCN RUNDC1 RUSC1 RWDD4 S1PR3 SACK1A SACS SAFB SAFB2 SAMD5 SARAF SATB1 SAV1 SBNO1 SCAMP3 SCARB1 SCML1 SCML2 SCYL1 SDE2 SDF4 SDHA SDR16C5
SERPINB3 SERPINB4 SERPINE2 SESN3 SFT2D2 SGK1 SH2D2A SH3PXD2B SH3YL1 SHROOM3 SIPA1 SIX1 SIX2 SIX4 SKA3 SLC12A2 SLC12A7 SLC12A8 SLC19A1 SLC19A2 SLC20A1 SLC25A15 SLC25A25 SLC25A29 SLC25A37
SLC25A39 SLC25A4 SLC25A51 SLC26A9 SLC29A1 SLC29A4 SLC2A6 SLC30A1 SLC36A4 SLC39A6 SLC39A8 SLC41A1 SLC46A1 SLC4A2 SLC5A6 SLC7A2 SLC8B1 SLC9A2 SLCO4A1 SLFN11 SMAD4 SMAD5 SMARCA5 SMARCD1 SMC6
SMCHD1 SMG5 SMIM10L2B SMIM13 SMPD4 SMTN SMYD5 SNAPC1 SNRNP70 SNRPA1 SNX27 SOCS4 SOD2 SORD SOWAHC SOX13 SOX4 SP9 SPAG5 SPARC SPATA2L SPDL1 SPINDOC SPRR2A SPRTN
SPRY4 SPTSSA SPTSSB SQLE SRF SRMS SRPK1 SRPX2 SRRM1 SRRT SRSF11 SSX2IP ST3GAL4 STARD7 STAT3 STBD1 STEAP4 STIL STING1 STMN1 STOM STOX2 STRIP2 STX16 SULT1E1
SUSD3 SUV39H1 SUZ12 SYN2 SYNGR3 SYNM SYTL2 SZRD1 TAF5L TANK TBC1D31 TBL3 TC2N TCEAL8 TCHH TCHHL1 TCOF1 TDG TDRKH TEAD2 TECR TEDC1 TENT4A TENT5A TENT5B
TFIP11 TGFBI TGIF1 THEM4 THOC1 TICRR TIMELESS TIMM17A TIMP3 TIMP4 TINCR TJP3 TK1 TLE1 TMED8 TMEM109 TMEM123 TMEM156 TMEM158 TMEM170B TMEM231 TNFAIP2 TNFAIP3 TNFAIP8L2-SCNM1 TNFRSF10B
TNFRSF10D TNFRSF21 TNIP1 TNPO2 TOB1 TOB2 TOMM34 TOP1 TOP2A TP53BP2 TP53I11 TPRA1 TPRN TPX2 TRAF4 TRIB1 TRIM11 TRIM25 TRIM38 TRIP13 TRMT2A TRMT5 TRMU TROAP TRPS1
TSC22D1 TSC22D2 TSEN34 TSLP TSPAN12 TSPAN13 TSPYL2 TSPYL4 TTK TTL TTLL12 TUBA1B TUBA4A TUBB TUBB2A TUBB3 TUBB4B TUBG1 TWIST2 TXLNA TYMS UBALD1 UBE2C UBE2S UBE3C
UBL4A UBQLN4 UBXN7 UCK2 UGDH UHRF1 ULBP2 ULBP3 UNC119 UNC45A UNG UPF3B USP11 USP14 USP25 USP32 USP36 USP37 UTP20 VAMP3 VASP VAT1 VCP VCPKMT VDAC1
VPS52 WDHD1 WDR26 WDR5 WDR62 WDR89 WFDC2 WNT7B WRNIP1 WWC2 XAB2 XK XPO5 XRCC1 XRCC2 YES1 YOD1 YTHDF2 YWHAH YY1AP1 ZBED4 ZBTB17 ZBTB34 ZBTB41 ZBTB9
ZC3H11A ZDHHC18 ZDHHC21 ZDHHC5 ZFP64 ZIC1 ZNF146 ZNF239 ZNF24 ZNF275 ZNF281 ZNF286A ZNF296 ZNF317 ZNF318 ZNF397 ZNF398 ZNF432 ZNF502 ZNF518B ZNF574 ZNF611 ZNF644 ZNF687 ZNF692
ZNF71 ZNF761 ZNF816-ZNF321P ZWINT

Down-regulated or lower (470):
AASS ACAD10 ACAD8 ACADSB ADAM10 ADAM22 ADAMTS20 ADAT1 ADD3 ADPRHL1 AFAP1L2 AJUBA AKAP9 ALG9 ALKBH8 ALPK1 ANGEL2 ANKIB1 ANKRD12 ANO6 ANXA8L1 ANXA9 AP2B1 AP4E1 APBB2
APH1B APLP2 APP APPL1 APPL2 ARB2A ARCN1 ARFGEF1 ARFGEF2 ARHGAP18 ARHGAP21 ARHGEF9 ATG7 ATM ATP6AP2 ATP6V1H ATP8B1 BAZ2B BCKDHB BIVM BNC1 BORCS5 BRCC3 BRD10 C1orf210
C1QTNF3 C1QTNF4 C2CD5 CARMIL1 CARS1 CASK CCND2 CCNDBP1 CCNY CD109 CDH15 CDKN2B CDKN2C CDS2 CEP192 CES2 CFAP47 CHD9 CHST15 CLDN15 CLDN7 CLEC16A CLK4 CNTNAP3B COBLL1
COG3 COG8 CPNE8 CPPED1 CPT2 CRIP2 CROT CSTPP1 CTBP2 CTDSP1 CTDSPL CTIF CTTNBP2NL CUEDC1 CUL4B CYB561A3 CYBRD1 CYFIP1 CYP2A6 CYTH3 DARS2 DBNL DCPS DDB2 DDX42
DDX60 DENND2C DENND5B DGLUCY DIAPH2 DKK3 DLC1 DMRTA1 DMTN DNAJC24 DNASE2 DOCK7 DOCK9 DOP1A DST DYM DYNC2H1 EDDM13 EDIL3 EFHC1 ENC1 EPB41L2 EPS8L2 ERC2 ERCC5
ERCC6 ERCC6L2 ERMP1 ERO1B ERV3-1 ESYT2 EVL EXOC4 EXOC6B EXOC7 EXT2 F2R FAM78A FBH1 FBXL17 FBXO9 FBXW4 FGD4 FGFR2 FKBP9 FKTN FLVCR1 FOXL2 FOXO4 FOXR2
FPGT FRMD4B FTO FYRD1 GALK2 GDAP1 GLUL GNL1 GOLGA1 GOLGA7B GRHL2 GRTP1 GSDMB GSDME GSN GTF2IRD2B H2BC5 H4C15 HACD1 HEATR5B HENMT1 HEXA HFM1 HLA-F HLCS
HSPB1 HYOU1 IARS1 IL10RB IL4R INTS9 ITFG1 ITGA6 ITGB8 ITPKC JAG1 KCNE2 KCTD15 KCTD3 KDM4C KIAA0319L KIDINS220 KIZ KLHDC8B KLHL4 KRT15 KRT5 LAMP2 LARP4B LBHD1
LEPROT LGALS8 LIMK2 LMBRD1 LONP1 LONP2 LRBA LRRC27 LRRC7 LSM14A LYPD2 LYST MAGEA2B MAN1A2 MAP2K6 MAPK10 MAPKAP1 MARCHF8 MARCHF9 MARCKS MBTPS2 MDK METAP2 MFSD1 MIB2
MICU1 MICU2 MIMS2 MLYCD MOGAT1 MON2 MRI1 MSANTD3-TMEFF1 MSH3 MSI2 MSRA MT1E MTFR1L MTMR1 MTUS1 MXD4 MYCBP2 MYOF NAGLU NAPRT NCKAP5 NDRG3 NDST2 NEBL NEK6
NELL2 NHERF1 NHS NMRK1 NR3C1 NRP1 NUDCD3 NUDT18 NXN OGT OLFM4 OPHN1 ORAI3 OS9 OSMR P3H2 PAFAH1B1 PAQR8 PARD3 PARP11 PARP4 PATJ PCDHA3 PCDHGB7 PCMTD2
PEX12 PFKFB1 PFKP PGM1 PGPEP1 PHF21A PHKA1 PHKB PIGT PIK3C3 PKHD1 PLEKHA7 PLEKHH1 PLOD3 PMEPA1 PMM2 PMP22 PMPCB POGLUT1 POGLUT3 POT1 PPFIBP1 PPP1R35 PPP2R5A PPP6C
PRKAR2A PRKCSH PRMT2 PROS1 PRRG4 PRSS16 PRXL2A PSD3 PSKH1 PSMG2 PTCD2 PTK2 PTK6 PTPN4 PTPN9 PTPRK RAB27A RAB31 RAC2 RALGAPB RANBP6 RASAL2 RBL2 RBMS3 RCN1
RDX RIC1 RIN2 RMDN1 RNF121 RNF130 RPAP2 RPP38 RPS6KC1 SACK1B SBF2 SCMH1 SCPEP1 SDC1 SEC23IP SEMA3E SGPL1 SH3KBP1 SH3RF2 SIAE SIPA1L1 SLC22A9 SLC25A43 SLC25A46 SLC38A5
SLC38A9 SLC39A11 SLC52A1 SLC7A5 SLC9A8 SLCO1B1 SLTM SLX4IP SMIM14 SMIM7 SND1 SNX1 SNX19 SPAM1 SPATS2L SPG11 SPIDR SPIN4 SPPL2A SRPRA ST14 ST3GAL1 ST6GALNAC2 STIM1 STK24
STK39 SULF2 TAB3 TACSTD2 TAF10 TARBP1 TBC1D22A TBC1D32 TBC1D5 TBCEL TBL1X TCEA2 TCF12 TCF7L2 TDRD3 TENM3 TFCP2L1 TGIF2 TGM2 THBS3 TIMM10B TJP1 TLE5 TLL2 TM9SF2
TM9SF3 TMCC3 TMEM127 TMEM178B TMEM67 TOLLIP TOM1 TP53 TRIM29 TRIM44 TRIM6-TRIM34 TRIML1 TRIOBP TRIP12 TRPC4AP TTC14 TTC17 TTC7A TTR TUBGCP5 TUSC1 TYW1B UBQLNL UGGT2 UNC5A
URGCP USP25 USP40 UTRN VAPB VAV2 VAV3 VPS13B VPS13C VPS26B VPS28 VPS36 VPS41 WARS2 WBP1 WDFY2 WDR11 WDR37 WDR70 WEE2 WLS WNT10A XYLT1 ZC4H2 ZFAND3
ZFAT ZFP62 ZFX ZMYND11 ZNF114 ZNF134 ZNF300 ZNF33B ZNF362 ZNF514 ZNF518A ZNF587B ZNF623 ZNF655 ZNF780B ZNF862 ZNF878 ZNRF2 ZSCAN12 ZSCAN23
